# Gene Profile Crc-Derived Hilec GSE93904 1

Organism: Homo sapiens
Source: Enrichr library RNAseq Automatic GEO Signatures Human
Set type: genes differentially expressed between conditions of a GEO RNA-seq study

Up-regulated or higher (250):
CAPRIN2 H4C15 SSH1 UBASH3B HHIP BACE2 ADAMTSL1 CH17-260O16.1 WSB2 WDR37 CYTH3 PTPRU ITGA3 QTGAL NIPAL3 SDK1 EPS8L2 SERPINE2 CALU PLXNA3 MAGT1 SPARC CD81 NBPF26 MFSD1
GDF15 ABCA2 FICD ABAT LOXL4 PIGN TXNDC15 APPL2 B3GALT2 GLRB HLCS QSOX1 H2AC6 TMEM164 TBC1D9 BNC1 ZNF841 ARNT2 SMARCD3 CTTNBP2NL CDKN2A MAN2B2 TGFA FAM3C2P ANO4
KCTD8 IQCJ-SCHIP1 ANOS1 COL4A1 ANKRD34A MGP PIK3R3 DGKI APOOL SLC30A7 STEAP2 HLA-DPA1 CCDC9B NT5E PKP2 CAPN5 FGFR3 TEAD1 FNDC3B ATXN2 GDI1 SLC9D1 ERLEC1 AKAP5 MAP3K2
PLK3 EPS8 PIK3R2 PIPSL ZNFX1 PCDHGB2 CASS4 PDLIM5 TAPBP ULBP2 AGRN VEGFC MAGED1 FNDC10 GPR176 MAMLD1 P3H4 PCDH10 CCND1 ERCC6 NPIPB3 TPP1 BTN2A1 SDF4 RHBDD1
DLGAP4 RRAS2 ZNF175 ZNF699 CDKN2B PRSS12 GDF11 OTUD7B CHST2 FKBP2 PARVA LMO7 TMEM184A PGAP1 ARMCX2 CDH24 SUGCT COL4A2 NOMO1 ABI3BP CCDC80 TPBG ITGB1P1 LRP11 AFAP1
TNFRSF10C PCDHB14 GRB14 GHRL CHSY3 RP11-234A1.1 ELFN1 PCDHGA4 IGFBP3 ATP10D THBD PCDHGA5 DNAJC3 KRTAP5-2 MOB1B TMED7 FRMD6 TMEM39A SAMD4A OSBPL6 CADM3 LMTK1 SPON1 MYO7B MRC2
ATP2B4 CYBRD1 TPRG1L DUSP10 ALDH1A3 MTRNR2L8 SIX1 TMEM87B DDAH1 SUCO PCDHA4 CDH4 ITGBL1 HTN3 MFGE8 RP11-345J4.3 SIX4 IDS ATP7A AC023908.1 SRD5A1 AC093616.4 SLC30A1 SLC33A1 SLC25A53
PKD2 SATB2 PCDHGB5 PTPN21 MTRNR2L12 TGOLN2 ZNF117 TMEM263 TMED10 SEL1L GOLGA2 COQ10B HCN2 PAM TSPAN11 CRIM1 ALPL OR2I1 RAB3B PAPLN AEBP1 DRAXIN MAP7D3 COG5 ADRB1
ANTXR2 FAM3C RP11-686D22.7 EIF2AK3 EEF1A2 AC156455.2 ZNF432 CPA4 LARP6 NEGR1 ZNF416 BCL7A RPL23AP82 ADARB1 TBX18 CITED2 FGF14 TMEM181 ITGB1 GREB1L CTTN RPS18P9 BCAS4 GBX2 PXDN
EVC PDE5A PRRC1 RP11-62J1.3 DZIP1 POFUT2 ATOSB PCDHB15 TENT5A PLAT EFEMP2 NSG1 SELENOS FKBP9 ARMCX3 PCDHGB1 MTRNR2L11 CNN2P4 PNPLA3 PCNX1 GRIN3B CCND2 ADRA1D SDC4 BDNF

Down-regulated or lower (250):
ABCB10, ABCB6, AC145212.2, ACBD6, ADD2, AGMO, AKAP3, AKTIP, AMOT, ANGPTL2, ANKRD23, ANO7L1, AP3M2, APIP, ARL6IP6, AS3MT, ASRGL1, ATL1, ATP5F1A, ATP5MJ, ATP6V0E2, BLMH, BLVRB, BMS1P7, BTF3,
C1orf21, C1QL3, C3orf70, CALML4, CASP6, CASP8, CCDC125, CCDC25, CDK18, CDK9, CDNF, CEP192, CEP57, CFI, CH17-258A22.4, CH17-64J14.4, CHN2, CIAPIN1, CLIC2, CLPX, CNOT10, CNP, COP1, CPLX1, CPOX,
CSNK2A2, CTC-435M10.3, CUTC, CWF19L1, DHRS2, DMAC1, DNAJC17, DNASE1L3, ECHDC3, EDA, EFNA3, EHHADH, EHMT2, EID2, EID2B, EIF3D, EIF3E, EIF4BP7, ENY2, ERMARD, ESD, FAM124A, FAM86B3P, FAU, FBXO24,
FBXW10B, FLT3LG, FPGS, GALM, GBA1LP, GCA, GCLM, GDAP1, GIMAP2, GLOD4, GMPR, GOLGA6L3P, GPD1L, GRK5, GTF3C5, HAUS1, HDAC3, HINT1, HMCES, HMGN2P6, HMOX1, HOXC6, HSP90B2P, IARS2, IFI16,
IFT70B, IHO1, IL15, INTS10, INTS14, ISCA1P1, ITIH5, ITM2A, KDM4D, KLHDC3, LIAS, LTA4H, LY6E, MAN1A1, MAPK14, MATCAP2, MCF2L, MCUB, MEN1, MEOX2, METTL17, MFNG, MGME1, MPP1, MRGBP,
MRPS18B, MRPS31, MTF2, MTFMT, MYOZ3, NAA16, NACA, NADK2, NDN, NDUFB4, NDUFS3, NGDN, NHEJ1, NLRC5, NLRP12, NOB1, NPL, NR5A2, NSMCE4A, NT5DC1, NUDCD2, NUDT13, NUP133, OARD1, OAZ2,
ODAD2, ORC2, OXA1L, PARD6A, PCK2, PDE1A, PECR, PGM1, PHB2, PIH1D1, PKN3, POMGNT2, PPM1L, PPP2R3B, PPP2R5A, PPP3CA, PPP5C, PQBP1, PSMB8, PSMB9, PSMG2, PTDSS1, RANBP3, RBM22, RBMX,
REC8, REPIN1, RFC1, RGPD1, RGPD2, RGS14, RIMS3, RNF144A, RP11-104G3.2, RP11-298I3.5, RP11-468E2.4, RP11-673C5.1, RP11-697E2.6, RPA2, RPL21, RPL23A, RPL5, RPL7, RPL8, RPS13, RPS16, RPS27A, RPS6KA1, SAMM50, SARS2,
SELENOW, SEPHS1, SFXN5, SGF29, SHLD1, SLC22A5, SLC35E3, SLC39A8, SMAGP, SMARCD1, SMARCD2, SMIM26, SNORC, SNX4, SPATA12, SPG21, SRPX, STAG3L4, STEEP1, STK33, TCF15, TEKT4P2, TLL1, TMEM116, TMEM69,
TMEM92, TNFRSF1B, TOP3B, TOR3A, TRAF3IP2, TRIM65, TRMU, TRPM2, TTC9C, TTF1, TUBA4A, TXN2, TYW1B, UBAC1, USP32P2, USP6NL, VDAC3, WDR33, WDR54, XRCC1, YEATS4, ZNF22, ZNF385D, ZNF736, ZNF826P

Study: GSE93904
